Organism: Mus musculus
Source: Enrichr library RNAseq Automatic GEO Signatures Mouse
Set type: genes differentially expressed between conditions of a GEO RNA-seq study

Up-regulated or higher (250):
1700012B07Rik, 2900026A02Rik, Abhd15, Acot11, Acsf2, Actn2, Adam2, Adck1, Adgrg5, Agrn, Ahcyl2, Aifm2, Akap6, Ap3m2, Appl2, Aqp3, Arhgap21, Arhgap25, Arhgap26, Arhgef3, Arid5a, Art2b, Arvcf, Asph, Atp8b4,
Atxn1, B3gnt5, Bag3, Bcl9l, Bcr, Card6, Carinh, Ccdc102a, Ccdc125, Cd160, Cd44, Cd82, Cdc25b, Cgrrf1, Chd7, Chdh, Chpf, Chst11, Chst15, Ciita, Coro7, Cpeb1, Crim1, Cxcr5, Cyp4f16,
Ddx6, Dennd3, Hrh2, Dhx33, Disc1, Dpp4, Dpy19l1, Eci1, Emb, Emid1, Eml2, Etv6, Evi2a, Evl, Fads2, Fads3, Fam178b, Fam43a, Fbxw8, Fcho1, Fes, Filip1l, Fndc1, Frmd4b, Fuca2,
Gab2, Garin3, Gas7, Gfra1, Gimap5, Gm10355, Gm11346, GM20425, GM43337, Gng2, Gpr179, Gpr183, Gpr25, Gpsm1, Gria3, Gusb, Gvin-ps6, Gvin4, Hdac4, Hecw2, Heg1, Herpud1, Heyl, Hip1r, Homez,
Id2, Ifit2, Ifngr1, Il12a, Il12rb2, Il15ra, Il17rb, Il2ra, Il7r, Il9r, Inava, Inpp1, Irf1, Itga9, Itgb3, Jak3, Jun, Kank2, Kif13a, Kif19a, Klhdc2, Lag3, Lmo4, Ltk, Ly6c1,
Maml2, Map3k20, Marchf8, Marveld2, Mavs, Lpcat4, Mcoln2, Milr1, Mllt6, Mrgpre, Ms4a6b, Naxd, Nceh1, Necab1, Nfkb1, Nmrk1, Myc, Ofcc1, Orai3, Osbpl5, Pbxip1, Pcyox1l, Pde2a, Pde3b, Pde4b,
Pear1, Pecam1, Pias3, Plcg2, Plekhg3, Plpp3, Plxnb3, Pnkd, Poll, Pomk, Pou2af1, Ppm1e, Preb, Prkca, Prr13, Prr5, Ptgfrn, Ptpn13, Rab37, Rabep2, Rapgef3, Rgs3, Rhoj, Rin3, Rnf11,
Rnf144a, Rpgrip1l, Sbf2, Scarf2, Scart1, Scart2, Scml4, Scn5a, Sell, Sema4c, Serac1, Serpinb9, Sgsh, Sh2d3c, Sh3rf1, Skap2, Slc25a53, Slc29a1, Slc35f2, Slc35f5, Slc41a2, Smco4, Snx11, Sox5, Spsb2,
Srgap3, Ssh1, St3gal1, Sting1, Syk, Tceal3, Tcn2, Tecpr1, Tent5c, Tgfb3, Tifa, Tirap, Tjp2, Tle6, Tmem243, Tnfrsf21, Tnfsf10, Traf3ip2, Trafd1, Trf, Trgc1, Trgc2, Trgc4, Trgv1, Trgv2,
Trgv4, Trim26, Trim34a, Trim36, Tspan2, Ttbk1, Tuba8, Tubb3, Unc119, Unc93b1, Unkl, Vash1, Wdr25, Wfs1, Xrcc6, Zbed3, Zbtb10, Zbtb7b, Zfp105, Zfp518b, Zfp760, Zfp768, Zfp870, Zfp945, Zfyve28

Down-regulated or lower (250):
Nyap1, Pxmp4, Uvrag, Tubb5, Tgfbr3, Inpp5d, Tns1, Pycard, Hsdl1, Agfg2, Ska2, Fbxo5, Gngt2, Bicdl1, Sit1, Ppp1r3b, Bex3, Spred2, Mcm2, Ptcra, Cnot6, Axin2, Ndc80, Ca2, Gtf2h4, Capn3,
Rgs14, Samd1, Rragd, Dgcr6, Rcan3, Als2cl, Nr4a1, E2f2, Drc1, Rab3ip, Cbx6, Ube2d1, Smim13, Rgcc, Reep4, Rasal1, Atp10a, Rtkn2, Ikzf3, Ddb2, Ubxn11, Ddx54, Bcat2, Cacnb3, Mylpf,
Anapc5, Utp25, Pptc7, Trbv13-1, Stmn1, Ntn1, Cdc6, Zfp385a, Traf3ip3, F13a1, Tfdp1, Ets2, Srebf2, Pcnx1, Ampd1, Abcg3, Il10ra, Tmem184b, Emg1, Csrp1, Bdh1, Dmwd, Dynlt5, Sqor, Lrrc42,
Nsmce1, Drc12, Actn4, Anln, Ccnd3, Itga5, Lgals1, Pmepa1, Dek, Rrm2, Erf, Slc30a4, Mn1, Slc38a2, Tacc3, Tspan3, Fkbp1a, Lamc1, Slamf1, Arl4c, Vars2, Slco3a1, Birc5, Cd24a, Hmgb1,
Nhsl1, Igsf23, Whrn, Myo1c, Trbv4, P2rx1, Dhcr24, Bach1, Ccdc92, Errfi1, Anp32b, Ubl5, Mxi1, Ndrg2, Rell1, Galnt10, Taf1c, Pcna, Rag2, Pgs1, Il4ra, Eif2ak3, Pdcd1, Neurl1b, Myo5b,
Cd4, Pip4k2a, Gm10182, Abi3, Dnajb4, Dgke, Tmc8, Traf4, Dennd5a, Rbm38, Camkk1, Ube2s, Pacs2, Stk26, Lmf2, Tiam1, Ccr9, Npepps, Fmnl3, Ccnf, Cd8b1, Entr1, Tead3, Atl2, Spats2l,
P4ha1, Megf9, Gss, Ptger4, Arc, Aldh7a1, Ap3s1, Il34, Cd6, Cdk17, Syngr1, Dhrs3, Gins1, Bbc3, Itga6, Gtf2ird1, Tuba1a, Kcnh2, Maz, Ctu2, Gapdh, Epcam, Tube1, Acp5, Adgrg1,
Idh2, Uspl1, E2f8, Mbtps1, Nadk, Ldlrad3, Itpr1, Sall2, Phf19, Stx6, Ctsl, Pax7, Saxo6, Tdrp, Tes, Asf1b, Gse1, Pcsk1, Slc16a6, Cdk20, Sec14l1, Nup62, Klc3, Mycn, Camkv,
Jpt2, Unc5cl, Gsn, Kcnh3, Tcof1, Plxdc1, Sgk3, Rgs10, Tpgs2, Gm21596, Gramd2b, Pvr, Pdxk, Ldhb, Hmgn2, Arl5c, Nab1, Eri1, Cep85, Ccng2, Plod2, Dlg4, Rmnd5a, Tmprss4, Trbv12-1,
Pde4d, Laptm5, Mad2l1, Lzts2, Akap1, E2f4, Acaa2, Il21r, F2r, Mxd3, Patj, Evpl, Evi5l, Ptov1, Trpc4ap, Tmie, Lsp1, Cd52, Gm13237, Ccne1, Mvb12b, Tnfrsf1a, Gmnn, Snx15

Set: Bcl11B Cd4 Cd8 Thymocytes GSE90134 1
Study: GSE90134
